CRCGN016_MCF10A.WT.HP_24H:P20
Homo sapiens, Harmonizome dataset Carcinogenome Chemical Perturbation Carcinogenicity Signatures

o,o-dimethyl s-[2-(methylamino)-2-oxoethyl] dithiophosphate 33.68 um perturbation at 24 h in MCF10A.WT.HP (Carcinogenome)

Set type: small molecule perturbation
Association: gene-small molecule perturbation associations by differential expression of gene following small molecule perturbation
Measurement: gene expression by L1000 assay

Increased expression (13):
DYRK3 ACAA1 STAP2 DDX42 DHRS2 ZW10 HSPA1A KDM5A NCK1 CCNH CDCA4 DNAAF2 AGR2

Decreased expression (11):
PSMB8 DNAJA3 RALGDS BASP1 RPA3 VAT1 PIK3C2B HLA-G PAM16 GDF15 PSMB9
